Gene list: Grid2 KO mouse GSE55314 sample 3043
Species: Mus musculus
Database: Enrichr library Gene Perturbations from GEO
Study: GSE55314
Set type: genes differentially expressed after knockdown, knockout, mutation or overexpression of the named gene
Resource: http://www.ncbi.nlm.nih.gov/geo/

Up-regulated or higher (327):
1700088E04Rik, 2810043O03Rik, 2810459M11Rik, 4833441D16Rik, A2m, Acacb, Ackr3, Acot6, Adam18, Adamts15, AI504432, AI646383, Akip1, Aldh18a1, Amy1, Ankrd44, Aox1, Apoc1, Apool, Aqp1, Aqp4, Araf, Arhgap20, Arid3b, Asgr1,
Asic2, Atf5, Atoh7, AU020206, B4galt1, B9d2, Bach2, Bag3, Bambi, Banp, Barx2, Bcl11a, Bhlhe22, Bhmt, Bicc1, Bmal1, Bmp6, Ca12, Ca7, Ca8, Hpca, Calb1, Cald1, Calml4, Casp12,
Casp3, Casq2, Cbfb, Ccdc134, Ccdc163, Ccnd1, Ccnd2, Ccne1, Cd9, Cda, Cdk5rap1, Cdkn1a, Cfap141, Chac1, Chdh, Cks1b, Clec7a, Cmtm8, Cmya5, Cnmd, Coch, Col16a1, Col17a1, Col19a1, Col1a2,
Col4a5, Comp, Cpeb1, Cpxm1, Cpxm2, Cradd, Cripto, Crlf1, Crtap, Crybb3, Csf2ra, Csn1s1, Csrp2, Ctnnd1, Ctsw, Cyba, Cyp46a1, D430019H16Rik, D530037H12Rik, D7Ertd183e, Dapk2, Dcn, Ddit3, Defb11, Dennd2b,
Depdc7, Dll1, Dnai4, Dnajb13, Dner, Dusp14, Ebf1, Echdc2, Ecrg4, Eepd1, Efna3, Emid1, Emp2, Enpp2, Epcam, F5, Fam107b, Fam117a, Fam174b, Fam89a, Farp1, Fbln1, Fmo1, Fmod, Folr1,
Fxyd6, Gabrb1, Gad1, Gad2, Gadd45g, Gask1b, Gdf10, Gipc2, Gjb2, Gldc, Gli1, Gm2897, Gm3150, Gm3373, Gm6756, Gpx8, Gria2, Grm1, Gstt2, Ngb, Hcn1, Hebp1, Hemk1, Hexd, Hfe,
Hkdc1, Homer3, Hsd3b7, Hspa1a, Hspa1b, Hspb1, Hypk, Icmt, Ier3, Ier5l, Ifi30, Ifitm1, Igfbp2, Il17ra, Il18rap, Il22, Inmt, Iqgap2, Irx2, Itpka, Itpr1, Jun, Kcne2, Kcne5, Kcnma1,
Kctd14, Kit, Kl, Krt18, Krt25, Lair1, Lama2, Lamc2, Lgals3, LOC100505087, Loxl3, Lrrc51, Lsr, Ltc4s, Lum, Lyz2, Man2a1, Manba, Manf, Map3k5, Mapk13, Marcks, Mcam, Mdfic, Medag,
Mgat3, MGC7817, Mif4gd, Mlf1, Mmp23, Mndal, Moxd1, Mpz, Msn, Mtss1, Naalad2, Nat8, Nat8f5, Neat1, Nfe2l2, Ngef, Nkain1, Nme5, Notch2, Nrbp2, Ntf3, Ntn1, Nupr1, Ogn, Opn3,
Id3, Mia, P4ha2, Pacrg, Pappa, Parm1, Parp4, Pbxip1, Pcolce, Pcp2, Pcsk6, Pde1c, Pdlim3, Pdlim4, Pds5a, Pdzrn3, Pgpep1, Phex, Phldb2, Phyhd1, Pisd, Pisd-ps3, Plbd1, Plcb3, Plod2,
Plxdc2, Plxnc1, Pnpla3, Rbp4, Pon3, Ppp1r17, Ppp2r1b, Prodh, Ptpre, Rasal2, Rbms1, Rbms2, Rbp1, Rbp3, Rdh5, Rhbdf1, Rlbp1, Rps4l, Rsph1, Rsph9, Ryr1, Scd3, Scnn1a, Sdcbp2, Sdf2l1,
Serpine1, Serpinf1, Serping1, Serpinh1, Slc14a1, Slc24a3, Slc34a1, Slc37a1, Slc41a2, Slc43a3, Slc6a20a, Slco5a1, Smg6, Smim48, Smo, Smpd2, Snrnp70, Socs2, Sostdc1, Sox18, Spata13, Spint1, Srp54b, Steap1, Svil,
Synpr, Sytl2, Tas2r108, Tcfl5, Tekt2, Tfap2b, Thbs3, Tmem114, Tmem71, Tnfrsf12a, Tprkb, Trim43a, Trpc3, Ttll3, Ttr, Tyw1, Unc13b, Unc5c, Vcan, Vim, Vit, Vtn, Wfdc2, Zbtb20, Zbtb32,
Zmynd10, Zscan2

Down-regulated or lower (273):
1200015M12Rik, 2310030G06Rik, 5830417I10Rik, 6430548M08Rik, Abcc9, Abcd2, Abhd16a, Adcyap1, Agk, Ahr, Aip, Alad, Alas2, Als2cl, Aqp5, Arhgef3, Arpp21, Atxn7, Bdnf, Brinp1, Btbd3, C79329, C8b, Ca9, Cabp2,
Calb2, Calcb, Camk1d, Camk2b, Camk2d, Camk2g, Camk4, Camkv, Cartpt, Cbln3, Ccm2l, Ccnf, Cd70, Cdh8, Cep250, Chml, Chn2, Chodl, Cited2, Clcn2, Cntn2, Cntnap4, Cog8, Coro1a, Cplx2,
Crtam, Cryba2, Cspg5, Ctnna2, Dcph1, Ddx41, Decr2, Defa5, Dhx8, Dmp1, Dnah1, Dnd1, Doc2a, Dpp6, Drd2, Eef1a2, Eefsec, Efhd2, Egr1, Endod1, Enox2, Erich3, Etaa1, Ets2, Etv1,
Extl2, F13b, Fam131a, Fam131b, Fancm, Fcna, Fgf1, Fgf12, Fgf18, Fgf9, Fos, Fosb, Foxd4, Fut8, Fxyd7, Gabra6, Gabrb3, Gabrg1, Gas1, Gas7, Gcc2, Ggact, Glrb, Gm20747, Gm3579,
Gnl2, Gopc, Gpr34, Grb7, Gsap, Hbb-b2, Hoxa5, Hoxb5, Hoxc4, Hoxd4, Hoxd9, Hpgds, Hs6st2, Ica1, Ifitm10, Igfbp5, Il1r1, Il21, Isg20, Jph3, Kazald1, Kcnab1, Kcnc1, Kcnd2, Kcnh1,
Kcnip4, Kcnj12, Kcnj3, Kcnk10, Kctd4, Klf10, Krt27, Lamp5, Ldlrap1, Lgi1, Lrrc3b, Lrrc49, Lyn, Mab21l2, Maf, Map1b, Mapre2, Marchf9, Marveld2, Mcf2, Meis2, Mela, Metrn, Mlf2, Mmp17,
Mpp3, Mpp4, Myh7, Nab2, Nampt, Nap1l2, Napa, Ncald, Ncdn, Ndp, Ndrg3, Necab3, Nherf2, Nr0b2, Nr4a2, Olfm3, Opa1, Otulinl, P2ry12, Papolg, Parva, Pate4, Patj, Pcbp4, Pcsk2,
Pdk2, Pex5l, Phactr1, Phc2, Pkib, Plekho1, Plvap, Ppm1d, Ppp3ca, Prph, Psd3, Psmb7, Pygm, Rab4a, Ralgapa1, Rapgef4, Rasal1, Rasd2, Rasgrp2, Rbbp9, Rbfox1, Rbfox3, Rbm3, Resp18, Retsat,
Rhag, Rims2, Ripk3, Rlig1, Rnf123, Rnf13, Rnf19a, Robo1, Robo3, Rorc, Rph3a, Rps6ka1, Rtn2, Rtp3, S100a8, S100a9, Scn1a, Scn1b, Scn2a, Sebox, Serpinb1b, Sh3bgr, Sh3glb2, Shf, Slc15a2,
Slc16a6, Snap25, Snhg11, Spag1, Sprr3, Sptssb, St3gal2, Stap2, Stxbp1, Sult4a1, Svep1, Svop, Syt1, Syt2, Syt3, Tdo2, Tlcd4, Tle5, Tmem132a, Tmem163, Tmem263, Tnc, Tpbg, Trim3, Triobp,
Tspan17, Tspan7, Tspyl1, Ttpa, Tubb2a-ps2, Tubb3, Tubb4a, Uncx, Usp22, Usp3, Usp33, Vps50, Vsnl1, Washc4, Zbtb7a, Zdhhc2, Zfp189, Zfp386, Zfp418, Zfp868, Zfp948, Zic2, Zyx
